# MAGOH

Organism: Homo sapiens
Source: Harmonizome dataset CM4AI KOLF21J CRISPRi Gene Perturbation Atlas
Set type: gene perturbation
Association: gene-gene perturbation associations by differential expression of gene A following perturbation of gene B
Measurement: gene expression by RNA-seq

mago-nashi homolog, proliferation-associated (Drosophila). Drosophila that have mutations in their mago nashi (grandchildless) gene produce progeny with defects in germplasm assembly and germline development. This gene encodes the mammalian mago nashi homolog. In mammals, mRNA expression is not limited to the germ plasm, but is expressed ubiquitously in adult tissues and can be induced by serum stimulation of quiescent fibroblasts. [provided by RefSeq, Jul 2008] (NCBI Entrez Gene Database, 4116)

Increased expression (455):
TLCD2, GRIP2, BAALC, STAMBPL1, TNFAIP3, MYD88, ANKMY1, ITPKC, TMEM8B, ABCG4, ANGPTL1, SLIT1, ASTE1, NID2, KLF15, KIAA1614, MYOCD, IGSF11, PPARGC1A, PINK1, MEF2B, ZNF23, SLC29A4, SLC9A9, AMY2B,
HSD17B3, SEMA3D, ZNF862, DSCAML1, MYOM1, EFNB1, RHOB, RAB27A, GUCA1B, DIO1, SPATA12, TMEM140, C16orf95, BFSP1, TOR4A, NPIPA1, SHOC1, CRIP3, LMF2, SPATA6L, SLC35F4, DRC10, GCNT7, DUSP11, TMEM171,
TMEM175, SKIDA1, JAG2, SLC5A4, DCDC1, USP26, AADACL3, KITLG, OPRD1, OGDHL, EHD1, ZNF667, IL6, PCDHB3, RASSF10, CDNF, HES3, NANOS2, EGFL8, DEGS2, TCHH, NOXO1, THAP10, OR52A5, PITPNM3,
IZUMO3, SLC25A45, SYBU, LRRC57, FTCD, PARP10, OXCT2, CCNE2, PRSS35, ZNF469, TRIM45, ZNF343, LMLN, LEMD1, MRO, IL6R, COLQ, MMP26, TUBG2, VCX, OVCH2, SPNS2, ERMARD, CNFN, RCCD1,
CHGB, OLFM3, PAPPA2, FCRL5, SLC23A1, ZNF230, FBLN5, ARSA, SUSD4, ZNF792, BSN, TDRD9, MGARP, RDH12, C2orf80, SP6, STAC3, C20orf203, DUSP8, DUSP7, DUSP2, SCN4B, CAPN9, C2orf72, HPSE,
NHLH2, GIPR, COMMD3, LSM11, ABO, BHLHE41, NGEF, ZNF442, AP1G2, PAPOLB, NEDD4, NEURL2, OTOG, TMOD2, MMUT, ETFBKMT, PLAAT5, ECRG4, SPDYE9, JHY, CMKLR2, H2AC4, PVALEF, NPIPB12, AJM1,
PIERCE2, PNMA8B, SPMAP1, PNMA8A, PWWP3B, SMIM36, MYOCOS, SMIM38, BBOF1, ATOSB, HEMK2, BTN3A3, CPED1, NCAN, ZNF175, RLBP1, IZUMO1, CTBS, SLC4A10, LCMT2, LRFN3, SPDYE2, TAS2R31, TNFRSF13C, C19orf73,
PLEKHG4, SIX1, FLT3, ZNF582, ZNF517, FSIP1, NRN1, RRAGC, IFIT5, CCDC17, SLCO4A1, HSPB6, RUNX3, GLI1, ALKBH6, PPM1M, PPM1J, C2, STARD6, IAPP, L1CAM, BIK, AMBP, FAM43A, SPDYE18,
PRRG2, FAM78A, KCNAB1, KCNAB3, HBQ1, GPR87, CCDC27, PXMP4, C11orf98, KCNS1, ZDHHC11B, LYG2, TNN, SV2B, HSD17B14, PALM, DPRX, ANKRD63, MAMLD1, CALB2, FAM177B, TDRD12, SLC52A3, TAC1, HPD,
TMEM61, SPATA2, HDAC11, PIK3IP1, ATP6V0A4, GAL3ST4, TMEM107, INSC, DUSP26, YAF2, ACBD4, LRRC36, PCED1A, SH3BGR, SLA2, C18orf63, NLRC5, SHOX2, RFX8, IBA57, GAB3, VIL1, RHPN1, KCNC3, LY6G6C,
CFAP126, ART4, HSPA4L, LYPD3, CTRB1, SLC22A31, CTSO, SCD5, IGSF10, SLC25A35, C1orf105, BHLHA15, ACSS1, PYY, PPFIA4, PAQR9, NMBR, IFT46, NBPF20, DLX1, LRRC4, RASL11A, SCARF1, IL19, AEBP1,
OR2F1, RUMY3, CCDC184, PHF7, PHF1, KLK11, PROK2, PCDHA10, EPHA8, IGSF5, USP35, TCTA, ZNF276, LRRC19, CCDC106, CYP27A1, KIAA2013, C11orf65, ANGPTL7, MAPK8IP2, PVALB, SMCO2, RNASEL, COL5A3, ANKRD44,
DCHS1, MED30, CFAP57, PRDM1, NPAS2, USP38, NPDC1, ABCD1, HRK, TWIST2, ZNF395, NATD1, NLRP1, UAP1L1, PADI3, CTDSP1, SGSH, LRRC38, PRIMA1, GLB1L, NRG4, KCNH1, DBH, CHRM1, NOS3,
ZC2HC1B, DNAAF3, CHRNB1, FZD9, PLXNA3, C4orf51, MGST2, BOLL, PBXIP1, ASNS, ETV7, AZIN2, GMPPA, PRRX2, POU3F4, FAM181B, ITIH2, GORASP1, LIMS3, SPON2, AMMECR1L, ZNF384, AMACR, PRKCE, MTPAP,
GALM, PLIN3, CCDC57, CAPG, ABHD10, CBLL1, ENTPD7, IQGAP3, PLD2, ABHD6, CKAP5, CSNK1G2, PROM1, BCAN, CANX, CYREN, PRMT8, PGBD4, C8orf88, ALDH1L2, TBC1D24, PKP3, TJP2, PRELID3B, DDX50,
EIF2A, NUP42, ARPC5L, TFPT, TMUB2, DNAH14, MINDY4, DGCR6L, ARL8A, SNRPA, PTMA, VTA1, SLC7A2, RPRD1A, SGO1, SERPING1, SLC16A1, EIPR1, RIDA, CDC14A, RIPOR2, TM9SF3, XRCC4, UGCG, MCF2L2,
ROBO2, TRIM6, SCAPER, ANAPC13, AMOTL1, LRRC37B, XRCC2, AP4E1, C22orf39, VIPAS39, HSPBAP1, FSAF1, EXD2, ZNF500, LGALS8, FZD2, GCLM, METTL4, TBC1D12, SH2B1, ZNF629, NSDHL, PROSER3, IQCH, ZBTB25,
GPR135, TAFA5, GRIPAP1, ALYREF, STAU2, ABCB10, SELENON, ARHGAP18, KCNIP4, MCM8, FAM91A1, PGRMC1, PLXNA1, ADIPOR2, KATNAL2, MDM2, LARGE1, RAB6B, BBS1, ZNF780A, MAML1, CLVS2, VWC2, CEBPZ, FDX1,
TYW1B, DTNA, ZNRF3, TMEM64, PCBP2

Decreased expression (283):
EFR3B, NOL4, ELK3, ZDHHC11, CCDC167, SAXO2, TMBIM1, ZNF568, NOC4L, TMEM42, PCDH15, ARRDC1, HENMT1, PITRM1, PIANP, NPFFR2, KIAA0513, HS3ST2, SETMAR, UNC119B, B4GALT1, LETM2, CCNJ, PSEN2, PSTPIP2,
MYRIP, ACADS, ARHGEF16, ZNF185, ZNF232, ZNF512B, CABYR, MTMR10, PDIK1L, BST2, NEURL4, SYP, CFAP410, ABITRAM, LNPEP, LRRC23, BRME1, FAS, PIK3AP1, MAPK3, TOB1, KCNJ6, ZC3H12A, NME9, PRICKLE3,
CDH6, MVP, ERV3-1-ZNF117, MUL1, REEP5, DHX30, KLHDC10, ELOF1, HOMER2, PANX1, OSBPL11, BRD1, FBXL2, QARS1, GDPD1, TEAD3, AGMO, KLF3, DVL1, MYOF, MPV17L, ANKRD16, P2RX4, ESPL1, PIGW,
UBALD1, HTATIP2, C2CD3, CA8, MED31, ZNF235, COL1A1, LACTB2, COMTD1, MPP7, COL6A2, YAE1, PSMA4, DKC1, PHLDB1, EHHADH, BTBD6, BRAT1, GATM, MVD, ST14, DYNC1I1, SCAMP3, MIPOL1, NDRG3,
DLG3, RHPN2, TYW2, TRIM66, IRF2BP2, PHTF2, PLEKHA8, UQCR11, EIF3D, TMEM65, PKIB, PTBP2, TMED8, BRWD3, ADAMTS6, CWF19L1, BTRC, USP15, ZNF581, RAPGEF6, GARS1, FYTTD1, PLP1, NR1H2, SRF,
ZWILCH, ENAH, NAV2, MCPH1, SAMD4B, RPL23, MICU2, EML1, NDUFA10, RPLP2, NTHL1, RNF216, SNX6, XYLT1, CNOT1, ACAD11, ANKRD23, SPINDOC, GLMP, KAT2A, SPRTN, DOHH, PAQR5, CPOX, SLC16A12,
FREM1, TSPAN17, VARS2, ING1, NTF3, HIRIP3, ZNF341, HINT3, ZNF280D, LRRC37A3, PLEKHM1, ZNF10, PODXL2, CRNKL1, USP5, BDH1, MPP3, KIAA0040, ELF1, RMND1, EDC3, RFX7, NSL1, CNOT8, MRPS16,
CAT, HDGFL3, ALG11, IGF2BP1, POLE, ZNF532, MRM3, LRRC9, LPAR1, PARP16, ANKRD24, CSNK1E, DYNC2I2, TMT1A, GSDME, SPPL2B, FKBP1A, PLEKHA6, HGS, DAP, TPK1, NETO2, ATP1B2, RPL41, SDK1,
SDHAF4, HMGCS1, TMEM18, ST6GALNAC6, SLC66A2, ZNF358, RTL10, HES1, WDSUB1, PTPN5, ACOT2, DRAP1, TONSL, CCDC92B, MATCAP1, TPCN2, TMEM94, LGI2, CCL28, C11orf68, FBXL14, BLZF1, ZNF579, ATG2A, ORMDL2,
TRPM6, COLEC12, TMEM62, MEX3D, XPO1, PLAC9, ETNK2, CCNI, CENPI, APPBP2, DIS3L, SLC25A25, BORCS5, SRRT, DUT, ATRNL1, STK17B, ADPRS, SPDYE3, ENO2, IQCE, ACOX1, TNFRSF8, PIP4K2C, EIF3C,
EPHX3, ACAT1, RNF208, CCNQ, BEX5, SLC25A40, PPP1R1C, ARL4D, GADD45GIP1, IRAG1, TTC31, SCYL3, PACSIN1, ROGDI, MOGS, TMEM168, SERF2, WDR54, PRKG2, SCN9A, SNX7, LRRN2, CNEP1R1, PRPSAP1, CPS1,
HAUS5, ADGRE2, CENPM, CCDC148, E2F6, ZNF266, RICTOR, RPL15
